# BRD-A06352418_TERFENADINE_A375_6.0_h_10.0_um

Organism: Homo sapiens
Source: Harmonizome dataset LINCS L1000 CMAP Signatures of Differentially Expressed Genes for Small Molecules
Set type: small molecule perturbation
Association: gene-small molecule associations by differential expression of gene following small molecule perturbation
Measurement: gene expression by L1000 assay

Increased expression (106):
1060P11.3, AOPEP, ARHGEF2, ARMCX3, ASNS, ATF3, ATP2B1, BCL3, BMP2, BTG1, BTG2, CD55, CDKN1A, CEBPB, CEMIP, CHI3L1, CIAPIN1, CTH, CXCL2, CXCL8, CYP1B1, CYP51A1, DDC, DDIT3, DDIT4,
DHCR7, DNAJB9, DUSP5, EFNA1, EGR1, EGR3, EHD1, EMP1, FOSB, FOXO3, GADD45B, GATA6, GCH1, GEM, H2BC12, H2BC12L, HERPUD1, HES1, HMGCS1, HMOX1, HSPA1A, ICAM1, ID4, IDI1, IER3,
IER5, INHBA, INSIG1, ISG20, JUN, JUNB, JUND, KLF6, KRT14, LDLR, LIF, LIMCH1, LPIN1, MAFF, MAP7, MARCHF6, MGLL, MSMO1, NFKBIA, NOTCH2NLA, NR4A1, NR4A3, OGT, PAEP, PCK2,
PHGDH, PLPP3, PTGS2, RELB, RUBCNL, SAMD4A, SCD, SCG5, SDC4, SEL1L3, SERPINB2, SGK1, SIK1, SLC2A6, SLC38A1, SLC5A3, SLC7A11, SLC7A7, SMPDL3A, SOD2, SQLE, TCIM, TNFAIP2, TNFAIP3, TNNT1,
TSC22D1, TUFT1, VCAM1, VEGFA, XBP1, ZFP36

Decreased expression (49):
ADH5, COPS7A, ENPP4, CCNF, PON2, CD9, DCXR, FHOD3, PRSS23, PSPH, GZMB, RPA3, LAPTM5, ANP32E, MXRA7, CAV1, TPM1, COL1A2, HMGN5, CDC20, PPP3CB, ACTG2, ALDH1A1, SELENOP, CCND2,
HOXB7, TCN1, GZMA, KRT18, PDZD8, DLGAP5, MAGED1, COL6A3, PCCB, UCHL1, ITGA4, MYBL1, NME4, PFN2, SPEN, ITGA6, ASRGL1, GPX3, ANXA6, ANPEP, ARHGDIB, ECI2, CAV2, ANXA1
